Gene list: GSE192663_3_v_5_acly_mouse
Species: Mus musculus (genes given as human orthologs)
Database: Harmonizome dataset RummaGEO Gene Perturbation Signatures
Description: wt th17 + acetate genetic background c57bl/6 wild type cd4+ cells vs acly ko th17 + acetate genetic background fl/fl cd4 cre cd4+ cells (RummaGEO, )
Study: GSE192663
Link: https://rummageo.com/term-search?q=GSE192663
Set type: gene perturbation
Association: gene-gene perturbation associations by differential expression of genes across RNA-seq samples from NCBI GEO
Measurement: gene expression by RNA-seq

Increased expression (1370):
AARD, AARSD1, ABCA2, ABCA7, ABCB1, ABCB6, ABCB7, ABCC1, ABCC5, ABCD1, ABCG2, ABHD12, ABHD16A, ABHD18, ABI2, ABLIM3, ACAT1, ACOT11, ACOX1, ACOX3, ACP1, ACSF2, ACSS2, ACTBL2, ACTL10,
ACTN1, ACVR1, ADAM10, ADCK2, ADCY7, ADD3, ADGRE5, ADGRG1, ADGRG3, ADIPOR2, AEBP1, AFMID, AGA, AGFG2, AHCYL1, AHR, AKAP11, AKAP19, ALDH16A1, ALDH18A1, ALDH2, ALPK1, AMDHD1, AMIGO2, AMPD3,
ANAPC1, ANAPC2, ANGEL2, ANKLE1, ANKRD13D, ANKRD34A, ANKRD44, ANKZF1, ANLN, ANP32E, ANPEP, AP1B1, AP1S2, APIP, APLF, APOBEC3H, AQP4, ARB2A, ARFGEF3, ARHGAP10, ARHGAP11A, ARHGAP19, ARHGAP29, ARHGAP31, ARHGAP5,
ARHGEF17, ARHGEF40, ARHGEF6, ARMCX2, ARMCX6, ARSB, ARSI, ART4, AS3MT, ASAH2, ASF1B, ASIC3, ASPM, ATAD2, ATAD5, ATCAY, ATE1, ATG16L2, ATM, ATOSA, ATP11A, ATP11C, ATP1A1, ATP1B1, ATP1B2,
ATP6V0A1, ATP6V1G2, ATP8A1, ATR, ATXN7, AUNIP, AURKA, AURKB, AZIN2, B4GALT4, BABAM1, BABAM2, BAIAP2, BARD1, BASP1, BATF3, BBS2, BCKDK, BCL2L2, BCR, BEND5, BGN, BHLHE40, BICD1, BIRC2,
BIRC5, BIVM, BLM, BLVRA, BORA, BRAF, BRCA1, BRCA2, BRCC3, BRD9, BRIP1, BRME1, BRSK1, BSN, BTBD8, BTBD9, BUB1, BUB1B, C12orf71, C12orf75, C18orf54, C1orf146, C1orf159, C1orf162, C1QTNF6,
C2CD5, C2orf69, C3orf70, C8orf88, CA2, CA7, CABP1, CACNA1G, CADM1, CALR3, CAMK1D, CAMK2A, CAMK2D, CAPN5, CAPN7, CARMIL2, CBX3, CBX5, CC2D1B, CCDC107, CCDC122, CCDC14, CCDC141, CCDC18, CCDC28B,
CCDC34, CCDC80, CCDC82, CCDC88A, CCL22, CCN4, CCNA2, CCNB1, CCNB2, CCND1, CCNE2, CCNF, CCNYL1, CCS, CCT6B, CD160, CD226, CD248, CD276, CD36, CD40, CD5L, CD74, CD79B, CD80,
CD96, CDC20, CDC25B, CDC25C, CDC45, CDC6, CDCA2, CDCA3, CDCA5, CDCA7L, CDCA8, CDK1, CDKL5, CDKN2C, CELF2, CENPA, CENPE, CENPH, CENPI, CENPK, CENPL, CENPM, CENPN, CENPO, CENPQ,
CEP128, CEP192, CEP290, CEP295, CEP41, CEP55, CEP57, CEP57L1, CEP72, CEP78, CEP85L, CERS6, CETN2, CFAP251, CFAP36, CFAP68, CFAP91, CFAP97, CHAF1A, CHD1L, CHEK1, CHST15, CHTF18, CIB2, CIBAR1,
CIP2A, CIRBP, CIT, CKAP2, CKAP2L, CKB, CKS1B, CLCN3, CLCN5, CLCN7, CLEC7A, CLGN, CLMP, CLPB, CLSPN, CLTB, CMTR1, CNOT10, CNOT6L, CNTLN, CNTNAP1, CNTROB, COA7, COL27A1, COL5A3,
CORO2B, CORO7, CPA3, CPAP, CPLANE1, CPNE2, CPNE7, CPSF6, CREB1, CRELD1, CRELD2, CRPPA, CRTAM, CSAD, CSE1L, CSGALNACT1, CSGALNACT2, CTNND1, CTSS, CTTNBP2NL, CUL9, CXCL13, CYFIP1, CYP19A1, CYP51A1,
CYSLTR1, CYSLTR2, DAGLA, DARS1, DARS2, DCBLD2, DCK, DCLK1, DDB2, DDHD2, DDIAS, DDX11, DDX50, DENND1A, DEPDC1, DEPDC1B, DEPDC5, DGKA, DGKK, DHCR24, DHDH, DHFR, DHRS7, DIAPH3, DIP2B,
DLG3, DLGAP3, DLGAP5, DLX6, DMC1, DMXL2, DNAJB2, DNAJC10, DNAJC22, DNAJC3, DNAJC5B, DNAJC6, DOCK2, DOCK4, DPP4, DPYSL2, DRC8, DRD4, DSCC1, DSN1, DSTYK, DTL, DTNB, DUSP14, DYNLL2,
DZIP3, E2F1, E2F2, E2F3, ECHDC1, ECPAS, ECT2, EDN1, EED, EEFSEC, EFCAB11, EFCAB14, EFCAB3, EHBP1, ELMO1, ELOVL5, EME1, EML6, ENAM, ENDOD1, ENDOU, ENDOV, ENKD1, ENOX2, ENPEP,
ENPP4, ENTPD5, EPB41L4B, EPHX1, ERCC4, ERCC6L, ERCC6L2, ERFE, ERI2, ERMP1, ERO1B, ESCO2, ESPL1, ESYT2, ETAA1, ETFA, ETV4, EXO1, EXOC6B, EXPH5, EXTL1, FADS1, FADS2, FAH, FAM111A,
FAM120C, FAM124B, FAM131A, FAM167A, FAM216A, FAM222A, FAM3A, FAM43A, FAM76A, FANCA, FANCB, FANCD2, FANCI, FANCM, FAP, FBF1, FBLN5, FBXO48, FBXO5, FCHSD2, FEN1, FERMT2, FFAR4, FGF1, FGF13,
FGF2, FGFR1, FGGY, FIBCD1, FIGNL1, FILIP1L, FKBP10, FKBP5, FKBP9, FMO5, FN1, FNBP1L, FNDC4, FOXH1, FOXM1, FOXS1, FRRS1L, FRYL, FSCN1, FSD1L, FTO, FUS, FUT7, FUZ, FZR1,
G2E3, GADD45A, GALK2, GALM, GALNT1, GAP43, GAS2L3, GATA1, GATM, GCG, GCK, GDI1, GDPD5, GEN1, GFPT2, GGT5, GINS1, GINS2, GINS3, GINS4, GLB1L, GLI1, GLTP, GLUD1, GMPR,
GNL3L, GOT2, GP5, GPHN, GPR161, GPR31, GPR34, GPRASP2, GPRASP3, GPRC5C, GPRIN3, GPSM1, GRAMD1C, GRIK5, GRK2, GRK5, GRN, GRP, GSTCD, GTF2IRD1, GUF1, GYS1, GZMB, GZMH, H2AX,
H2AZ1, H6PD, HAGHL, HAP1, HAPLN1, HAPLN4, HASPIN, HAT1, HAUS1, HAUS3, HAUS4, HAUS5, HAUS6, HAUS7, HDAC10, HDAC6, HDAC7, HDGFL3, HEATR5B, HECW2, HEG1, HELLS, HERC4, HERC6, HESX1,
HEXD, HIBCH, HID1, HJURP, HLA-DMB, HLCS, HMBS, HMGB1, HMGB2, HMGN1, HMGN2, HMGN3, HMMR, HNRNPA2B1, HNRNPH3, HOMER1, HOXB3, HOXB4, HOXC6, HPF1, HR, HRH1, HROB, HSD17B11, HSD17B12,
HSP90B1, HSPB6, HSPB7, HTRA2, HYLS1, HYOU1, IARS2, ICE2, IDE, IDH2, IDS, IFIH1, IFT52, IFT57, IFT74, IFT80, IGFBP7, IGSF9, IGSF9B, IKZF2, IL18R1, IL18RAP, IL1RN, IL27, IL27RA,
IL33R, IL9, IL9R, ILF2, INCENP, ING3, INPP1, INPP4A, INPP4B, INTS3, INTS7, IP6K2, IPO11, IPO8, IPO9, IQCB1, IQGAP3, IRAK1, IRAK3, ITGA2, ITGB1, ITGB3, ITPR1, ITPR2, IVD,
JADE2, JDP2, JPH4, JPT2, KATNAL1, KBTBD11, KCNB1, KCNH2, KCNK1, KCNK6, KCNQ5, KCTD9, KDM4B, KIAA1328, KIAA1549, KIAA1671, KIF11, KIF13B, KIF14, KIF18A, KIF18B, KIF1B, KIF20A, KIF20B, KIF22,
KIF23, KIF2C, KIF4A, KIF5C, KIF7, KIRREL1, KLF3, KLF6, KLHDC1, KLHL23, KLHL27, KNL1, KNTC1, KPTN, KRCC1, KYAT1, L1CAM, LACC1, LACTB2, LAG3, LAMC1, LANCL2, LARGE2, LBH, LBR,
LCLAT1, LDHB, LDHD, LDLR, LDLRAD4, LIFR, LIG1, LIPG, LIPH, LIX1L, LMAN2L, LMBRD2, LMO1, LONRF3, LOXL4, LPO, LRBA, LRP4, LRR1, LRRC40, LRRC75B, LRRC8B, LRRTM2, LSM3, LTA4H,
LTK, LZTS3, MAD2L1, MADCAM1, MAGEE2, MAGI3, MAN2B1, MAN2B2, MAN2C1, MANEA, MANSC1, MAP1A, MAP3K5, MAP4, MASTL, MBLAC2, MBNL1, MBNL2, MBNL3, MCAM, MCM10, MCM3, MCM4, MCM5, MCM6,
MCM7, MCM8, MCU, ME2, ME3, MEF2B, MEGF8, MEGF9, MEI4, MELK, METTL15, METTL3, MGAT4A, MGME1, MIB2, MICAL3, MICU2, MIGA1, MIPEP, MIS18A, MIS18BP1, MISO1, MKI67, MLF1, MLH1,
MLLT3, MMAB, MMP20, MMP7, MMS22L, MMUT, MOB3B, MOV10, MPI, MRE11, MSANTD7, MSRB3, MTBP, MTFR2, MTHFD1, MTMR4, MTR, MUC13, MUCL3, MUTYH, MVK, MXD1, MXD3, MYBL2, MYH10,
MYL10, MYLK2, NAA60, NAALADL1, NADK2, NADSYN1, NAE1, NAGLU, NAMPT, NAPSA, NAT9, NAXD, NBAS, NBEAL1, NCALD, NCAM2, NCAPD2, NCAPD3, NCAPG, NCAPG2, NCAPH, NCAPH2, NCF1, NCK2, NCKIPSD,
NCOA7, NDC1, NDC80, NDRG3, NEDD1, NEFH, NEIL3, NEK2, NEK8, NELFCD, NEMP1, NEURL1B, NFATC2IP, NFXL1, NGLY1, NHSL2, NIPSNAP2, NKX1-2, NMI, NMRAL1, NOS1AP, NOS2, NPAS4, NPC1, NPDC1,
NPL, NPTXR, NRN1, NRP1, NSD2, NSDHL, NSL1, NSUN6, NT5C, NT5DC1, NUCB1, NUF2, NUP107, NUP133, NUP155, NUP160, NUP205, NUP85, NUSAP1, OAT, ODR4, OGN, OIP5, OLFML2A, OMA1,
OPA1, OR51G1, ORC1, ORC6, OSGEPL1, OSR2, OTX1, OXCT1, P2RX5, P3H4, P4HA1, PABIR2, PABPN1, PACS1, PACSIN1, PAG1, PALB2, PAPLN, PAPSS2, PARD3, PARM1, PARPBP, PARVG, PASK, PAXIP1,
PBK, PBRM1, PCCB, PCDHGC3, PCDHGC5, PCED1A, PCLAF, PCNA, PCNT, PDE1C, PDE7A, PDGFRB, PDIA4, PDK1, PDK3, PDSS1, PENK, PFKFB1, PFKFB3, PFKL, PGAP1, PGAP3, PGBD1, PGGHG, PGLYRP2,
PGM1, PHF19, PHF6, PHKB, PIANP, PIF1, PIGA, PIGG, PIGK, PIGN, PIGR, PIK3C2A, PIK3R2, PIK3R3, PIP4K2A, PIP5K1B, PIP5K1C, PITPNC1, PITPNM1, PKD1, PKMYT1, PKP4, PLB1, PLCL2, PLD3,
PLD5, PLK1, PLK4, PLOD3, PLTP, PLXNA3, PLXNC1, PMF1, PNKD, POC1A, POC5, PODNL1, POFUT3, POGLUT2, POGLUT3, POLA1, POLA2, POLD1, POLE, POLE2, POLH, POLQ, PON3, POP1, POT1,
POU2AF1, PPARG, PPIH, PPM1H, PPM1N, PPME1, PPP1R12B, PPP1R1B, PPP1R3C, PPP6R2, PPT1, PRC1, PRDM11, PRDM5, PREPL, PREX1, PRIM1, PRIM2, PRKAR2B, PRKCA, PRKCE, PRKDC, PROS1, PRPH, PRR11,
PRR5L, PRRG1, PRRT1, PSD3, PSMC3IP, PSME1, PSPC1, PTCH2, PTGER4, PTGR2, PTGR3, PTK2, PTK7, PTPN11, PTPRE, PTPRS, PTS, PXDN, RAB11FIP2, RAB11FIP5, RAB27A, RAB39B, RAB9B, RACGAP1, RAD18,
RAD51, RAD51AP1, RAD51B, RAD54B, RAD54L, RALY, RAMP1, RANGAP1, RARG, RASGRP1, RB1, RBBP7, RBBP8, RBL1, RBM14, RBMX2, RCBTB1, RDH12, RDH14, RDM1, REC8, RECQL, RECQL4, REEP1, REEP2,
REEP3, REEP4, RELL2, RENBP, REXO5, RFC2, RFC5, RFX1, RFX3, RGS8, RHBDD3, RHBDL3, RHOT2, RIMS3, RING1, RMI2, RNASEH2C, RNF103, RNF123, RNF13, RNF135, RNF141, RNF144B, RNF150, RNF170,
RNF43, ROGDI, RP2, RPA1, RPRD1B, RPS27A, RPS6KA2, RPS6KA5, RPUSD1, RRAGB, RRM1, RRM2, RRM2B, RSAD2, RSRC1, RTEL1, RTKN, RTKN2, RTN1, RTTN, RUMY1, RXRA, S100A1, S100A4, S1PR1,
SACK1D, SAMHD1, SANBR, SAPCD1, SAPCD2, SASS6, SCAI, SCARB2, SCART1, SCLT1, SDC3, SDF2L1, SEC11C, SEC61A2, SEMA3G, SEMA4A, SEMA4C, SEPHS1, SEPTIN10, SEPTIN8, SERHL2, SERPINC1, SERPINI1, SFI1, SFTPB,
SFXN2, SFXN4, SGK3, SGO1, SGO2, SH2D7, SH3BGRL, SH3BP4, SH3YL1, SHCBP1, SHE, SHLD2, SHMT2, SIK2, SIL1, SIPA1L1, SIX1, SKA1, SKA2, SKA3, SKIC2, SLAMF6, SLAMF9, SLC10A1, SLC12A2,
SLC12A6, SLC16A10, SLC16A3, SLC17A8, SLC19A3, SLC22A15, SLC25A10, SLC25A13, SLC25A25, SLC25A40, SLC25A45, SLC25A46, SLC26A2, SLC27A6, SLC35D3, SLC35G6, SLC38A12, SLC39A10, SLC45A1, SLC5A3, SLC6A4, SLC6A8, SLC7A11, SLC9A5, SLC9A7,
SLC9A9, SLF1, SLIT3, SMARCA2, SMC2, SMC4, SMPDL3B, SMYD4, SNCG, SNN, SNTB1, SNX11, SNX14, SNX27, SNX33, SNX9, SOCS2, SORBS3, SORL1, SORT1, SOSTDC1, SPACA1, SPAG5, SPATA24, SPC24,
SPC25, SPDL1, SPG7, SPICE1, SPOCK2, SPTB, SPTBN4, SRSF12, SSBP3, SSRP1, SSX2IP, ST3GAL3, ST7, ST8SIA1, ST8SIA4, ST8SIA6, STAP2, STAT1, STAT4, STIL, STIM1, STMN1, STOM, STRA6, STX16,
STYK1, SUV39H1, SUV39H2, SYDE1, SYNE2, SYNE3, SYNGAP1, SYNPO2, TACC3, TAL2, TARS3, TBC1D24, TBC1D31, TBC1D5, TBX4, TCEA1, TCF19, TDRP, TEDC1, TEDC2, TENM4, TESK2, TFCP2, TFDP1, TFDP2,
TFF1, TGFBRAP1, THBS3, THEM6, THNSL1, THRB, THTPA, TIA1, TICAM2, TICRR, TIGD2, TIMELESS, TIMP2, TINF2, TIPIN, TK1, TLCD2, TLCD5, TLR7, TLX2, TM7SF2, TMCC2, TMED5, TMEM119, TMEM143,
TMEM151B, TMEM154, TMEM175, TMEM176A, TMEM176B, TMEM201, TMEM237, TMEM245, TMEM25, TMEM260, TMEM59L, TMEM63C, TMIE, TMPO, TMPRSS3, TMTC1, TMTC4, TMX4, TNFRSF13B, TNFRSF13C, TNFSF15, TNFSF18, TNIP3, TNN, TNPO1,
TOP2A, TOP3B, TOPBP1, TPI1, TPX2, TRAIP, TRAT1, TRDMT1, TRERF1, TRIM2, TRIM29, TRIM37, TRIM59, TRIP13, TRIP6, TRMT2B, TROAP, TSPOAP1, TTBK2, TTC3, TTC38, TTC39C, TTC7B, TTF2, TTK,
TTYH1, TUB, TUBA1B, TUBB, TUBB2A, TUBE1, TUBG1, TUBGCP2, TUBGCP4, TXNDC16, TYMS, TYW3, UBA2, UBE2C, UBE2E2, UBE2L6, UBE2T, UBE3A, UHRF1, ULBP1, ULK2, UNC45B, UNK, UPRT, USP11,
USP22, UVRAG, VARS1, VARS2, VAV2, VAV3, VCAM1, VCAN, VDR, VIPR1, VPS13A, VPS13B, VPS35, VPS45, VPS50, VRK1, VRK2, VWA8, WDR11, WDR41, WDR49, WDR54, WDR62, WDR90, WNT10B,
WNT3, WRN, XAF1, XKR5, XRCC2, XRCC3, XYLB, XYLT1, YTHDC2, ZBED3, ZBTB12, ZBTB18, ZBTB4, ZC3H12D, ZC3H6, ZCWPW1, ZDHHC15, ZDHHC20, ZFAND4, ZFAND5, ZFP57, ZGRF1, ZKSCAN7, ZKSCAN8, ZMAT1,
ZMYND15, ZNF184, ZNF185, ZNF24, ZNF25, ZNF324, ZNF326, ZNF35, ZNF367, ZNF438, ZNF467, ZNF512B, ZNF516, ZNF608, ZNF654, ZNF76, ZNG1A, ZRANB2, ZRANB3, ZWILCH

Decreased expression (1385):
ABCA1 ABCB10 ABCB9 ABCG1 ABHD4 ABI1 ABL2 ABLIM1 ABLIM2 ABT1 ABTB2 ACE ACER2 ACLY ACOT13 ACP5 ACSBG1 ACTG1 ADARB1 ADCY6 ADGRL3 ADH1C ADH5 ADH7 ADI1
ADIPOR1 ADISSP ADORA2B ADPRH ADRM1 AEN AFG3L2 AGAP3 AGK AGO2 AIFM2 AIG1 AIMP1 AK1 AK3 AKAP1 AKAP8L AKIRIN1 ALDOA ALDOC ALKBH2 AMER1 AMPD2 ANKRD10 ANKRD13C
ANKRD27 ANKRD37 ANO1 APAF1 API5 APLP1 ARAP2 ARF1 ARF6 ARFGAP1 ARHGDIB ARIH1 ARL13A ARL6IP5 ARL8A ARL8B ARPC5 ARRDC3 ASAP2 ASB2 ASCL3 ASPH ATF5 ATG101 ATG12
ATG2A ATG9B ATMIN ATOSB ATP23 ATP6V0D2 ATP6V0E1 ATP6V0E2 ATP6V1E1 ATP8B2 ATRAID ATXN1 ATXN3 ATXN7L3 B3GALT4 B3GNT4 B4GALT1 B4GALT2 B4GALT7 BACH2 BAIAP2L1 BAK1 BBC3 BBS4 BCCIP
BCKDHA BCL2L11 BCL6 BEND4 BET1L BFAR BID BIK BLMH BLOC1S2 BMP2K BNIP3 BNIP3L BPIFC BRI3 BRI3BP BRIX1 BROX BSDC1 BSG BUD31 BYSL BZW1 C10orf105 C10orf88
C11orf68 C12orf56 C19orf47 C19orf53 C1orf198 C1orf52 C1QBP C1QL1 C2orf42 C5orf34 C6orf120 C8orf33 CAB39 CACNA1H CACUL1 CACYBP CALY CAMK2N1 CAMTA1 CAPG CAPZA1 CASP2 CASP6 CAVIN4 CBLB
CBS CCDC117 CCDC32 CCDC85C CCDC86 CCDC90B CCL20 CCN1 CCND2 CCNG1 CCNT1 CCR7 CCZ1 CD151 CD24 CD28 CD5 CD6 CDADC1 CDC16 CDC34 CDC42 CDC42SE1 CDC50B CDCA4
CDH23 CDK9 CDKN1A CDV3 CEMIP2 CEP170B CFAP144 CFAP46 CFL1 CFLAR CHAC1 CHAMP1 CHD7 CHIC2 CHKA CHM CHMP1A CHMP1B CHP1 CHPF CHRAC1 CHST2 CHSY3 CIAO1 CIDEA
CILP2 CIPC CISD3 CISH CITED2 CKAP4 CLMN CLN8 CLNS1A CLSTN1 CLUH CMAS CNN3 CNOT8 COA4 COA5 COL20A1 COL4A1 COMMD8 COMT COPB1 COPE COPS8 COPZ2 COQ10B
CORO2A COX20 COX4I1 COX4I2 COX7A1 CPD CPEB1 CPEB2 CPLX3 CPM CREBRF CREBZF CRIP2 CRKL CSF2RB CSK CSNK1D CSNK2A2 CSNK2B CSRP2 CST7 CSTB CTDNEP1 CTDP1 CTLA4
CTNNB1 CTSZ CWH43 CXCR6 CYB5R1 CYP20A1 DAB2IP DAP DAZAP2 DBNDD2 DCP1A DCUN1D4 DDA1 DDR1 DDX17 DDX28 DDX31 DDX47 DDX5 DENND11 DENND3 DENND5A DFFB DHTKD1 DHX32
DHX33 DMAC2 DNAH2 DNAI3 DNAJB1 DNAJC15 DNAJC5 DNTT DPH2 DPY19L3 DSTN DUSP12 DUSP7 DUT DYRK2 DYRK3 DYSF E2F4 EAF1 EBNA1BP2 ECI2 ECM1 EDA2R EDRF1 EEF1D
EEF1G EEF2 EFCAB8 EGLN3 EHD4 EI24 EID1 EID2 EIF1AX EIF2AK1 EIF2B1 EIF2B2 EIF2B5 EIF3D EIF3G EIF3H EIF3I EIF3J EIF3L EIF4A3 EIF4E EIF4E2 EIF4E3 EIF4EBP2 EIF5A2
EIPR1 ELAVL4 ELFN2 ELOVL1 EMC8 EMG1 ENC1 ENOPH1 ENPP1 ENTHD1 ENTR1 EPG5 EPN1 EPOP ERCC2 ERCC8 ERLIN2 ESPN ESRRA ETF1 ETNK1 ETS1 ETS2 EVI2B EXD2
EXOC2 EXOSC1 EZH1 F2R F2RL1 FAM107B FAM117A FAM234A FAM240A FAM32A FAM91A1 FAS FBL FBN2 FBRSL1 FBXL20 FBXO17 FBXO36 FBXO45 FBXW11 FBXW8 FCMR FEM1A FEM1B FEZ2
FHIP2A FHL2 FHL3 FHOD3 FKBP1A FLCN FMNL1 FNBP4 FNDC3B FNIP2 FOSL1 FOSL2 FOXC2 FOXRED2 FRMD4B FRRS1 FTL FURIN FUT4 FZD9 G3BP1 GABARAP GABPB1 GAD1 GALC
GALE GALNT14 GALNT3 GALNT6 GALNTL6 GAPDH GART GCSH GEMIN8 GET4 GFER GGA1 GGA2 GGCX GID4 GINM1 GIPC1 GIPR GIT1 GJA1 GJA3 GLB1 GLIS1 GLRX GMPPA
GNAI3 GNAS GNB1 GNB4 GNGT2 GNPDA1 GNS GOLPH3 GOLT1B GPAM GPC1 GPHRA GPLD1 GPR15LG GPR171 GPR174 GPR18 GPR183 GPR65 GPR68 GPRC5A GPSM3 GRAMD2B GREB1 GRIN1
GRPEL1 GRWD1 GSTO1 GTF3C4 GTPBP3 GZF1 H2AJ HAGH HBP1 HBS1L HCFC1R1 HDHD3 HEATR1 HEATR4 HGH1 HIC1 HIPK1 HIRA HMCES HMGCL HMGCR HNRNPC HPCA HPCAL4 HPGDS
HRAS HS3ST6 HSD17B7 HSPA1A HSPH1 HTR2A HYAL2 ICAM1 ID2 IER3IP1 IER5L IGFBP6 IL10RA IL12RB1 IL12RB2 IL13RA1 IL17A IL17F IL19 IL1A IL21 IL23R IL24 IL2RA IL2RG
IL3 IL4R ILK IMP4 IMPG2 INHBA INKA2 INO80C INO80E INPP5A INTS15 INTS6 IPO13 IPO5 IPO7 IPPK IRF2BP2 ITGA3 ITGA7 ITK ITPA ITPKC ITPRID2 ITPRIPL1 ITPRIPL2
JAK3 JCAD JMJD7 KANSL2 KANSL3 KATNA1 KAZN KBTBD4 KCMF1 KCNA3 KCNF1 KCNK7 KCNMB4 KCNN1 KCNN4 KCTD12 KCTD5 KDELR1 KDELR2 KDELR3 KDM5B KDM7A KDSR KHDC4 KHDRBS1
KIAA0930 KIAA1191 KIAA2013 KIT KLF4 KLHL15 KLHL24 KLHL26 KLHL42 KLK10 KLK7 KLK8 KLRG2 KNOP1 KPNA1 KPNA4 KRR1 KRT10 KRT18 KRT24 KRT78 KTI12 LAD1 LAMA5 LAMC3
LAMP1 LAMP2 LAMTOR1 LAPTM5 LARP4B LATS1 LCK LCP1 LDAF1 LEPROTL1 LGALS3 LGALSL LGR4 LHFPL3 LIF LIMD1 LIMK2 LIN52 LLGL2 LLPH LMTK2 LNPEP LPIN1 LPXN LRP1
LRRC3 LRRC41 LRRC58 LRRC59 LTB4R LUC7L LUM LY6G5B LZIC M1AP M6PR MACROD1 MAEA MAF MAF1 MAFG MAFK MAGED2 MAML1 MAML2 MANBA MAP1LC3B MAP2K3 MAP2K4 MAP3K11
MAP3K14 MAP3K20 MAP3K8 MAPK1IP1L MAPK6 MAPK8IP3 MAPKAPK3 MARCHF8 MARCHF9 MARF1 MAT2B MAX MBTD1 MCOLN2 MCTS2 MDM2 ME1 MED10 MED26 MED29 METRNL METTL1 METTL23 METTL2A METTL6
MEX3D MFHAS1 MFNG MFSD1 MGARP MGAT2 MGMT MGST3 MIEF1 MILR1 MIMS2 MIX23 MLLT6 MMD MMP10 MMP13 MOB1A MOB2 MOB3A MOCS3 MORF4L1 MOSPD1 MPG MPST MRPL22
MRPL34 MRPL43 MRPL45 MRPL49 MRPL9 MRPS18B MRPS2 MRPS21 MRPS33 MRPS6 MRPS7 MTFR1 MTNR1B MTPN MTUS1 MTUS2 MUL1 MVP MYD88 MYH7B MYL12B MYL6 MYL6B MYO10 MYO1C
MYO1F MYO5B N4BP2L1 NAA20 NAA25 NACA NAF1 NAGS NANOS3 NCBP2AS2 NCS1 NDRG1 NDRG4 NDST1 NDUFA6 NEDD9 NEURL1 NFAT5 NFKB1 NFKBIB NFS1 NFYB NHP2 NIBAN2 NICN1
NIP7 NISCH NKAIN1 NKIRAS2 NKX3-1 NLRP3 NMUR1 NOAZFP NOB1 NOD2 NOL6 NOL9 NOP16 NOP2 NOP53 NOTCH1 NOTCH2 NOTCH3 NPC2 NPHS1 NPLOC4 NR1D2 NR4A1 NR4A3 NRAS
NRBP1 NRROS NSMAF NSMCE3 NSUN2 NUDCD3 NUFIP2 OAF OBSL1 ODAPH OGA OR51F1 OSBPL9 OSER1 OST4 OTUD4 P2RY2 P4HA2 PADI2 PAFAH1B2 PAIP2 PAK2 PAN3 PAPOLB PARK7
PARL PARP6 PCBP1 PCBP4 PCDH7 PCED1B PCGF6 PCYOX1 PDCD10 PDCD6 PDE12 PDE1A PDE3B PDGFC PDGFRL PDK2 PDLIM2 PECAM1 PEDS1 PEG10 PELI1 PEPD PEX14 PEX5 PFDN6
PGK1 PGPEP1 PHAF1 PHF23 PHLDA1 PHLDA2 PHLDA3 PI4K2B PIAS2 PIDD1 PIEZO1 PIGQ PIK3CG PIM2 PIP5K1A PISD PITHD1 PITPNB PIWIL2 PIWIL4 PKM PKNOX1 PKP2 PLA2G12A PLAAT3
PLAUR PLEKHA2 PLEKHA3 PLEKHM1 PLIN2 PLK2 PLP2 PLPBP PLPP2 PLPPR3 PLRG1 PLXNA1 PMAIP1 PMM1 PNO1 PNPLA2 PNRC1 POGK POLD4 POLDIP2 POLDIP3 POLK POLR1B POLR1D POLR1G
POLR2C POLR2H POLR2J POLR2M POLR3A POLR3E POLR3F POMP POP5 PORCN POU2F2 PPA1 PPIL1 PPL PPM1A PPM1K PPP1R13L PPP1R14B PPP1R14C PPP1R15B PPP1R16B PPP1R37 PPP1R9B PPP2CA PPP2CB
PPP2R1A PPP3CC PPP4R1 PPP4R2 PPRC1 PRELID1 PRELID2 PREP PRKAA2 PRKAR1A PRKCD PRKCH PRKRIP1 PRMT6 PROCR PROKR1 PRPF39 PRR14L PRR3 PRRC1 PRRG4 PSD4 PSEN2 PSMA4 PSMA5
PSMC4 PSMC5 PSMD11 PSMD2 PSMD6 PSTPIP1 PSTPIP2 PTDSS1 PTEN PTGFRN PTP4A3 PTPRF PUM1 PUM2 PURB PUS7 PUSL1 PWP2 PYGL RAB11FIP1 RAB14 RAB18 RAB1A RAB20 RAB2A
RAB32 RAB35 RAB40C RAB5A RAB5IF RAB7A RAB7B RAB8B RAB9A RAD52 RALB RAMP3 RAP1B RAP2B RAPGEF5 RAPH1 RASA2 RASSF1 RASSF5 RBM15B RBM38 RBM4 RBM45 RBPJ RC3H2
RCOR1 RDH13 RDH16 RETREG3 RFFL RGS1 RGS2 RHBDF2 RHOF RHOT1 RICTOR RILPL2 RIOX1 RIPK4 RLIM RNF145 RNF146 RNF167 RNF169 RNF217 RNF225 RNF25 RNF4 RNF44 RNMT
RNPEPL1 RORA RPL10A RPL13A RPL14 RPL17 RPL19 RPL23 RPL23A RPL28 RPL3 RPL4 RPL7 RPL7A RPL7L1 RPLP0 RPS19BP1 RPS3A RPS6KA1 RPSA RPUSD4 RRAGC RRP12 RRP36 RRP7A
RRP8 RRP9 RSL24D1 RSPH9 RSRP1 RTN2 RUNDC1 RUNX2 RXRB S100A10 S100A11 S100A13 S100Z SAC3D1 SACK1H SAR1A SARNP SASH3 SATB1 SBDS SBK1 SBNO1 SCARB1 SDAD1 SDCBP2
SDF4 SDHAF1 SEC11A SEC14L1 SEC22B SEC23A SEC23B SEC24A SEC24C SEC24D SELENOS SEMA4D SEMA4G SEMA7A SEPTIN2 SEPTIN5 SERF1B SERF2 SERINC1 SERPINE2 SERPINF1 SERTAD1 SESN2 SF3B3 SF3B4
SF3B6 SGPL1 SGSM3 SH2B1 SH2B2 SH2B3 SH2D2A SH3BGRL3 SH3BP5L SH3GL1 SH3GL3 SH3RF1 SHROOM3 SIDT2 SIKE1 SINHCAF SIRAL2 SKAP1 SLAMF1 SLAMF7 SLC15A4 SLC18A1 SLC19A2 SLC25A15 SLC25A18
SLC25A38 SLC25A44 SLC26A11 SLC29A2 SLC2A3 SLC30A1 SLC30A7 SLC35C1 SLC35F2 SLC38A1 SLC39A13 SLC39A14 SLC39A6 SLC39A7 SLC5A6 SLC66A2 SLC66A3 SLC6A6 SLC71A1 SLC7A6 SLC9B2 SLCO4A1 SMAD3 SMAD7 SMARCD3
SMG8 SMIM15 SMIM17 SMIM3 SMNDC1 SMO SMOX SMU1 SNAPC2 SNIP1 SNRPA1 SNRPB2 SNRPD1 SNX18 SNX7 SNX8 SOCS6 SOCS7 SOD2 SON SORD SOX21 SPATA2 SPECC1 SPOUT1
SPRING1 SPRTN SPRY1 SPRYD4 SPTLC1 SPTLC2 SPX SQSTM1 SRF SRGAP1 SRGAP3 SRGN SRP19 SRPRA SRSF11 SRSF9 SSBP4 SSR1 ST6GALNAC6 STAC2 STAM STAMBPL1 STAR STARD10 STAT5A
STBD1 STC1 STMN4 STON2 STX8 SUCLG1 SUFU SULF2 SUPT4H1 SVBP SYDE2 SYT17 SYT7 SYTL3 TAF10 TAF12 TAF5L TAF8 TANGO2 TASOR TATDN2 TAX1BP3 TBC1D12 TBC1D17 TBKBP1
TBL1XR1 TCP1 TCP11L2 TDG TEAD3 TEF TESK1 TEX10 TEX15 TFB2M TG TGFBR1 THAP11 THAP12 THAP3 THOC3 TIGAR TIMCC TIMM10 TIMP1 TIPARP TIPE2 TIRAP TJP1 TLE6
TMA16 TMC6 TMC8 TMEFF1 TMEM101 TMEM11 TMEM115 TMEM127 TMEM132B TMEM164 TMEM183A TMEM276 TMEM45A TMEM68 TMEM87B TMPRSS7 TMSB10 TMUB1 TNFRSF10B TNFRSF1A TNFRSF21 TNFRSF9 TNKS2 TNRC18 TOB2
TOLLIP TOM1L1 TOR1A TOR1AIP2 TP53INP1 TP53RK TPBG TPCN1 TPD52L2 TPP2 TPRG1L TRAF4 TRAF6 TRAFD1 TRAPPC10 TRAPPC6A TREM2 TREML2 TREX1 TRIAP1 TRIM11 TRIM25 TRIM8 TRIP10 TRMT9B
TRPT1 TSC22D4 TSEN54 TSPAN17 TSPAN5 TSPAN6 TSPAN9 TSR1 TSTD1 TTC27 TUBB6 TUG1 TXN2 TXNDC12 TXNDC17 TXNIP TXNL4A TXNRD3 TYRO3 U2AF1 UBA5 UBALD2 UBAP1L UBE2B UBE2D3
UBE2F UBE2G1 UBE2J2 UBE2L3 UBE2V1 UBFD1 UBL3 UBL7 UBQLN4 UBXN6 UBXN7 UCK1 UCN UGCG ULK1 UNC119 UNC119B UNC45A UNG UNKL UPP1 UQCC1 UQCC3 UQCRC2 UQCRFS1
UQCRH URB1 URB2 USP12 USP38 USP48 UTF1 UTP11 UTP20 UTP23 UTP25 UTP4 VASP VAX2 VCPIP1 VDAC1 VDAC2 VHL VKORC1L1 VMA22 VPS18 VPS26A VPS37B VPS54 VSIR
VWA1 WBP1L WDCP WDR26 WDR3 WDR36 WDR45 WDR5 WDR81 WFIKKN1 WIPI2 WRAP53 WRAP73 WSB2 WWC2 XAB2 XKR8 XKRX XPA XPNPEP1 XPO6 YIPF2 YIPF3 YJEFN3 YKT6
YTHDF1 YTHDF2 YY1 ZBTB10 ZBTB39 ZBTB40 ZBTB49 ZBTB9 ZCCHC10 ZCCHC2 ZCCHC3 ZDHHC13 ZDHHC4 ZDHHC7 ZEB2 ZFP36L1 ZFP90 ZGPAT ZMAT3 ZMYND19 ZNF219 ZNF281 ZNF32 ZNF385A ZNF48
ZNF524 ZNF566 ZNF655 ZNF688 ZNF768 ZNF777 ZPR1 ZSWIM4 ZSWIM6 ZYX
